Organism: Homo sapiens
Source: Enrichr library LINCS L1000 Chem Pert
Set type: genes differentially expressed after treatment with a drug or compound
Resource: https://clue.io/

Up-regulated or higher (37):
ADIRF AQP9 ASS1 CAB39 CD24 CD93 CLU CXCL8 DEFB1 DUSP3 ELF1 FOLR1 H1-2 H2AC6 H2BC12 HSPA6 IKZF1 IL1RN IRS2 KCNQ1 MICAL2 MXI1 NAMPT PPBP PPIF
PPP1R3C PTGS1 RAB11FIP1 RIT1 SAT1 SH3BP5 SLC16A6 SORD SOX9 TICAM1 TREM1 VCAN

Down-regulated or lower (107):
PDE4B ANP32E CENPU NAP1L1 SRSF3 STMN1 GCH1 GALNT1 CDK1 GINS2 HMMR CDC25A TUBB4B ZWINT POLE2 MEIS2 PRC1 KIF20A CENPA KIF11 RACGAP1 JADE2 BIRC5 PLSCR4 MCM5
EZH2 HJURP H2AZ2 NUSAP1 KIF4A ADAMDEC1 CCNA2 YKT6 HPGD NCAPG CSGALNACT1 H4C3 SGK1 CCNB2 BUB1 FOXM1 GINS1 MMP9 PTTG1 CDC6 UBR7 MAD2L1 NUCKS1 MKI67 TTK
NCAPG2 TRMT5 ASF1B SMC4 HMGB1 DTL ENPP2 PXDN CDCA3 CDKN3 UBE2C MCM7 RAD51AP1 NTS CNN3 USP1 AURKB TMSB15A TMPO SPC25 KRT23 LMNB1 TSPYL5 RRM2 TOP2A
KIF14 ASPM MATN2 PBX1 CENPF ALDH1A1 KIF23 SCGB1D2 TCN1 PCNA MCUB MCM3 CDCA8 AURKA CEP55 ITGB3BP MCM4 NEK2 SRSF7 FST OIP5 EFEMP1 CALR PCLAF NDC80
TPX2 SCGB2A2 LMO4 SMC2 DLGAP5 TBC1D4 HMGB2

Gene set: LJP006 MDAMB231 24H-PHA-793887-3.33
